Silenced gene: DYNC1LI2
Species: Homo sapiens
Database: CM4AI KOLF21J CRISPRi Gene Perturbation Atlas, Harmonizome

Up-regulated genes (236):
LPO, GREM1, HEATR9, SCGB1A1, SMPD3, CCDC77, PITX3, SBSN, TPSB2, ERICH6B, TMEM185A, CDH5, CDC42EP3, SLC2A7, BCLAF3, TMEM74B, CD8A, KRT86, MRPL19, IGIP, MMP17, FOXR1, YTHDF1, MOS, CAPNS2,
ANKRD22, AGBL4, HNF4A, RUNX1, RAB6B, AIPL1, LTB4R2, GDNF, MED30, CD28, MAB21L2, PPP3R1, CCN4, SCLT1, PDLIM2, CCR4, IDI2, CCDC17, RLN3, LMF1, PRR35, OR10AG1, GCH1, CWC15, CRB3,
SIRPB2, C19orf67, BIN2, CELA3A, CR1L, MAB21L3, PAX5, CCDC78, EMX2, PDE7B, IL40, SSTR5, TCP1, APOL3, HPCAL4, CXCL2, CCL2, PHOSPHO1, WNT10B, CEACAM21, SNTN, SAR1A, SLC25A40, CXCR2, SOAT2,
ZNF132, SPINK14, MAGEB1, RFK, TCF21, FRG1, CARMIL3, SPACA3, CX3CL1, LYZ, TARBP1, OR10G7, RNF208, ATOH7, TBC1D10C, CYP26B1, PLIN4, TEKTIP1, TMEM132E, CSGALNACT2, STRIT1, FAM151A, GET4, DSCAM, TMEM86A,
NAT2, CCDC146, SAMD11, GPR52, CCR6, TBX22, NR4A3, HORMAD2, GRAP, MEOX1, PPP1R3E, IGSF1, GALR3, TEX22, ERAP2, CGN, ZNF831, PLA2G2C, DHDDS, IMMT, SPRR1B, OR7D2, HAMP, SPDYA, PIN4,
ALLC, LY6L, CTXND1, PRR3, NT5C1A, OTOP2, PRM1, DLK1, GPR65, PCDHGB4, FGF14, GRXCR1, LSP1, NUTM2A, TSPYL6, IL5RA, STAR, UNC45B, TIMM10B, GLS2, PRKAA1, LRG1, BNIP5, FGF6, PLEKHA8,
FGF4, MUC20, AQP6, HAO2, ACOT1, HSPB6, TMPRSS3, RSPO1, TRPM5, ARHGAP36, CATSPER1, YIPF7, OLAH, PDCD1LG2, TMPPE, GCSH, RAB12, FSCN2, PCDHGA3, GPAT2, ITGB3, ESR1, UPK3A, EXOC3L4, HUS1B,
APOC4, PIH1D2, NPHS2, ANGPTL5, SP100, MAGED4, BRME1, GP5, ZMYND15, MIP, WNT16, IRAG2, GATA3, H1-1, S100G, SEPTIN12, CNGB3, SLC38A9, OR5H2, TRIAP1, KIAA1755, MMP20, MBD3, PLCD4, CCDC197,
SIM2, OR9A4, NLRP10, ALG10B, CYP2C9, NOG, CHRM1, C3orf80, FRRS1L, LAMB1, IFNAR1, FAIM2, DDX47, MILR1, MRC1, CTNNA2, TMEM215, C8G, DNAJC27, POU2AF1, ANG, DYDC1, SOWAHB, PRSS56, ACTA1,
APTX, NECAB2, MUC17, ZNF701, FFAR4, HSP90AA1, OR52K2, S100A1, PLA2G3, SLC60A2, DRC7
